# Mozavaptan_CHP-212

Organism: Homo sapiens
Source: Harmonizome dataset Tahoe Therapeutics Tahoe 100M Perturbation Atlas
Set type: drug perturbation
Association: gene-drug perturbation associations by differential expression of gene following drug perturbation
Measurement: gene expression by RNA-seq

Mozavaptan perturbation in CHP-212 cell line (Tahoe Therapeutics)

Increased expression (100):
- DDX1 (DEAD-box helicase 1)
- HNRNPA2B1 (heterogeneous nuclear ribonucleoprotein A2/B1)
- HSP90AA1 (heat shock protein 90 alpha family class A member 1)
- HSP90AB1 (heat shock protein 90 alpha family class B member 1)
- LPIN1 (lipin 1)
- HELZ (helicase with zinc finger)
- FAM13A (family with sequence similarity 13 member A)
- MSI2 (musashi RNA binding protein 2)
- POTEF (POTE ankyrin domain family member F)
- WAC (WW domain containing adaptor with coiled-coil)
- HMGB2 (high mobility group box 2)
- AKT3 (AKT serine/threonine kinase 3)
- HNRNPH1 (heterogeneous nuclear ribonucleoprotein H1)
- PKM (pyruvate kinase M1/2)
- FNDC3B (fibronectin type III domain containing 3B)
- RPL4 (ribosomal protein L4)
- NAMPT (nicotinamide phosphoribosyltransferase)
- COL3A1 (collagen type III alpha 1 chain)
- KDM3A (lysine demethylase 3A)
- YWHAZ (tyrosine 3-monooxygenase/tryptophan 5-monooxygenase activation protein zeta)
- DDX5 (DEAD-box helicase 5)
- RAD23B (RAD23 nucleotide excision repair protein B)
- DTNA (dystrobrevin alpha)
- ANXA2 (annexin A2)
- HNRNPU (heterogeneous nuclear ribonucleoprotein U)
- XPO1 (exportin 1)
- HSPA5 (heat shock protein family A (Hsp70) member 5)
- CSDE1 (cold shock domain containing E1)
- AFF4 (ALF transcription elongation factor 4)
- ZMYM2 (zinc finger MYM-type containing 2)
- APP (amyloid beta precursor protein)
- EEF2 (eukaryotic translation elongation factor 2)
- CLTC (clathrin heavy chain)
- LUC7L3 (LUC7 like 3 pre-mRNA splicing factor)
- TRIB2 (tribbles pseudokinase 2)
- DDIT4 (DNA damage inducible transcript 4)
- MKLN1 (muskelin 1)
- RPL23 (ribosomal protein L23)
- WDR45B (WD repeat domain 45B)
- ZNF292 (zinc finger protein 292)
- EIF3E (eukaryotic translation initiation factor 3 subunit E)
- NPM1 (nucleophosmin 1)
- DHX9 (DExH-box helicase 9)
- PTMA (prothymosin alpha)
- PGK1 (phosphoglycerate kinase 1)
- SEPTIN9 (septin 9)
- MATR3 (matrin 3)
- ACSL3 (acyl-CoA synthetase long chain family member 3)
- ADAM9 (ADAM metallopeptidase domain 9)
- MAP3K1 (mitogen-activated protein kinase kinase kinase 1)
- SSBP2 (single stranded DNA binding protein 2)
- HNRNPA1 (heterogeneous nuclear ribonucleoprotein A1)
- PTK2 (protein tyrosine kinase 2)
- SPTBN1 (spectrin beta, non-erythrocytic 1)
- NCKAP1 (NCK associated protein 1)
- EIF4G2 (eukaryotic translation initiation factor 4 gamma 2)
- TOP2A (DNA topoisomerase II alpha)
- RNF145 (ring finger protein 145)
- RAD21 (RAD21 cohesin complex component)
- MYO6 (myosin VI)
- DDX42 (DEAD-box helicase 42)
- HNRNPM (heterogeneous nuclear ribonucleoprotein M)
- WDR43 (WD repeat domain 43)
- QKI (QKI, KH domain containing RNA binding)
- PHIP (PHIP subunit of CUL4-Ring ligase complex)
- ARID4B (AT-rich interaction domain 4B)
- ENO1 (enolase 1)
- FOXO3 (forkhead box O3)
- HNRNPK (heterogeneous nuclear ribonucleoprotein K)
- DNAJC5 (DnaJ heat shock protein family (Hsp40) member C5)
- SET (SET nuclear proto-oncogene)
- KCTD3 (potassium channel tetramerization domain containing 3)
- WSB1 (WD repeat and SOCS box containing 1)
- RPL41 (ribosomal protein L41)
- DSCAM (DS cell adhesion molecule)
- UBR5 (ubiquitin protein ligase E3 component n-recognin 5)
- PPP2R2A (protein phosphatase 2 regulatory subunit Balpha)
- YWHAE (tyrosine 3-monooxygenase/tryptophan 5-monooxygenase activation protein epsilon)
- NUDT21 (nudix hydrolase 21)
- MED13L (mediator complex subunit 13L)
- EPS8 (EGFR pathway substrate 8, signaling adaptor)
- OLA1 (Obg like ATPase 1)
- CASC3 (CASC3 exon junction complex subunit)
- RPS6 (ribosomal protein S6)
- CCNY (cyclin Y)
- PCBP2 (poly(rC) binding protein 2)
- RPL35A (ribosomal protein L35a)
- TOP2B (DNA topoisomerase II beta)
- SOX9 (SRY-box transcription factor 9)
- HNRNPA3 (heterogeneous nuclear ribonucleoprotein A3)
- TBX2 (T-box transcription factor 2)
- MYH9 (myosin heavy chain 9)
- HSPA8 (heat shock protein family A (Hsp70) member 8)
- HNRNPD (heterogeneous nuclear ribonucleoprotein D)
- SLMAP (sarcolemma associated protein)
- SMCHD1 (structural maintenance of chromosomes flexible hinge domain containing 1)
- RPL17-C18orf32 (RPL17-C18orf32 readthrough)
- MORF4L1 (mortality factor 4 like 1)
- SRPK2 (SRSF protein kinase 2)
- TRA2A (transformer 2 alpha homolog)

Decreased expression (100):
- IGF2 (insulin like growth factor 2)
- NRG1 (neuregulin 1)
- SYT1 (synaptotagmin 1)
- GAPDH (glyceraldehyde-3-phosphate dehydrogenase)
- AKAP12 (A-kinase anchoring protein 12)
- LINGO2 (leucine rich repeat and Ig domain containing 2)
- COL4A5 (collagen type IV alpha 5 chain)
- LIMCH1 (LIM and calponin homology domains 1)
- GDF15 (growth differentiation factor 15)
- PLAT (plasminogen activator, tissue type)
- STC1 (stanniocalcin 1)
- SOS1 (SOS Ras/Rac guanine nucleotide exchange factor 1)
- BPTF (bromodomain PHD finger transcription factor)
- GPC5 (glypican 5)
- P4HB (prolyl 4-hydroxylase subunit beta)
- SLC25A37 (solute carrier family 25 member 37)
- REV3L (REV3 like, DNA directed polymerase zeta catalytic subunit)
- ZNF804A (zinc finger protein 804A)
- EXOC4 (exocyst complex component 4)
- CEMIP (cell migration inducing hyaluronidase 1)
- MBTD1 (mbt domain containing 1)
- KDM5B (lysine demethylase 5B)
- NCAM2 (neural cell adhesion molecule 2)
- SCN9A (sodium voltage-gated channel alpha subunit 9)
- NBEA (neurobeachin)
- B3GALT1 (beta-1,3-galactosyltransferase 1)
- PLEKHA5 (pleckstrin homology domain containing A5)
- PCDH9 (protocadherin 9)
- HAND2 (heart and neural crest derivatives expressed 2)
- AHR (aryl hydrocarbon receptor)
- MCL1 (MCL1 apoptosis regulator, BCL2 family member)
- TANC2 (tetratricopeptide repeat, ankyrin repeat and coiled-coil containing 2)
- EPHA3 (EPH receptor A3)
- ITGA2 (integrin subunit alpha 2)
- RBMS3 (RNA binding motif single stranded interacting protein 3)
- ITPRID2 (ITPR interacting domain containing 2)
- SRP54 (signal recognition particle 54)
- BICD1 (BICD cargo adaptor 1)
- ZBTB20 (zinc finger and BTB domain containing 20)
- NPAS2 (neuronal PAS domain protein 2)
- EPAS1 (endothelial PAS domain protein 1)
- MAML2 (mastermind like transcriptional coactivator 2)
- KCNIP4 (potassium voltage-gated channel interacting protein 4)
- LRRC7 (leucine rich repeat containing 7)
- TMTC2 (transmembrane O-mannosyltransferase targeting cadherins 2)
- DLC1 (DLC1 Rho GTPase activating protein)
- NALF1 (NALCN channel auxiliary factor 1)
- STXBP5 (syntaxin binding protein 5)
- ZCCHC7 (zinc finger CCHC-type containing 7)
- BMPR2 (bone morphogenetic protein receptor type 2)
- CPED1 (cadherin like and PC-esterase domain containing 1)
- PLCB1 (phospholipase C beta 1)
- CACNA2D1 (calcium voltage-gated channel auxiliary subunit alpha2delta 1)
- ATM (ATM serine/threonine kinase)
- PHLDA1 (pleckstrin homology like domain family A member 1)
- RTN4 (reticulon 4)
- MACF1 (microtubule actin crosslinking factor 1)
- AEBP2 (AE binding protein 2)
- KDM2A (lysine demethylase 2A)
- CADM2 (cell adhesion molecule 2)
- LIMS1 (LIM zinc finger domain containing 1)
- N4BP2L2 (NEDD4 binding protein 2 like 2)
- MBD5 (methyl-CpG binding domain protein 5)
- COL4A6 (collagen type IV alpha 6 chain)
- ANGPT1 (angiopoietin 1)
- IGFBP4 (insulin like growth factor binding protein 4)
- PACS1 (phosphofurin acidic cluster sorting protein 1)
- HMGA2 (high mobility group AT-hook 2)
- FRMD4A (FERM domain containing 4A)
- GCC2 (GRIP and coiled-coil domain containing 2)
- ATRNL1 (attractin like 1)
- RALYL (RALY RNA binding protein like)
- VPS13B (vacuolar protein sorting 13 homolog B)
- COL1A1 (collagen type I alpha 1 chain)
- NEK1 (NIMA related kinase 1)
- GBE1 (1,4-alpha-glucan branching enzyme 1)
- RPTOR (regulatory associated protein of MTOR complex 1)
- VCL (vinculin)
- HMGA1 (high mobility group AT-hook 1)
- NPAS3 (neuronal PAS domain protein 3)
- BCAT1 (branched chain amino acid transaminase 1)
- TBCK (TBC1 domain containing kinase)
- ITPR2 (inositol 1,4,5-trisphosphate receptor type 2)
- AGAP1 (ArfGAP with GTPase domain, ankyrin repeat and PH domain 1)
- ACBD6 (acyl-CoA binding domain containing 6)
- HERC4 (HECT and RLD domain containing E3 ubiquitin protein ligase 4)
- MDGA2 (MAM domain containing glycosylphosphatidylinositol anchor 2)
- TOR1AIP2 (torsin 1A interacting protein 2)
- BAZ2B (bromodomain adjacent to zinc finger domain 2B)
- CACNB2 (calcium voltage-gated channel auxiliary subunit beta 2)
- CDH10 (cadherin 10)
- DGKH (diacylglycerol kinase eta)
- IFI16 (interferon gamma inducible protein 16)
- UNC5C (unc-5 netrin receptor C)
- PTPRE (protein tyrosine phosphatase receptor type E)
- PRPF3 (pre-mRNA processing factor 3)
- PRKRIP1 (PRKR interacting protein 1)
- FNIP1 (folliculin interacting protein 1)
- DIAPH2 (diaphanous related formin 2)
- PALM2AKAP2 (PALM2 and AKAP2 fusion)
